# JAK2 HCT116 knockdown GSE56788

Organism: Homo sapiens
Source: Enrichr library RNA-Seq Disease Gene and Drug Signatures from GEO
Set type: genes differentially expressed between conditions of a GEO RNA-seq study
Resource: http://www.ncbi.nlm.nih.gov/geo/

Up-regulated or higher (498):
RAP1GAP2, GARRE1, UTP4, GPAT3, PPP6R1, TNFRSF12A, EHD2, VPS37B, ATP6V0C, TOP1, MAP1B, MTHFD2, RNF44, CDCP1, SFN, SYTL3, SLC25A6, PWP2, RPL5, KDM7A, AIDA, NOB1, CDKN1A, SOD1, PER1,
TMED5, PSD3, TRIO, HSPB1, ATG12, EMP3, VGF, PFAS, RCOR1, RIOK3, MED13, KIF21B, SERINC1, AP3S1, KCMF1, MYO1E, UBE3A, CAD, LAMC2, MTF1, EIF3H, ATG13, P4HA2, ATF3, MYC,
CEBPG, SIN3B, LETM2, ANXA5, ZPR1, MICAL2, ITGA2, TNKS, FAF1, CHAC1, WNT9A, CLU, USP11, XAB2, RSL1D1, PPP1R15A, KLF2, MARK3, RPLP1, RBM18, DNAJC2, PITPNC1, NXF1, SAP18, YBX3,
HAS3, PRKAR2A, CD68, MIDN, SERTAD1, MAP2K4, ZFP36, MAFG, ALAS1, PCK2, MT-ND2, PDLIM1, DDX21, RPS19, SERINC3, F11R, ZFR, MTMR3, TPT1, MGLL, MAP2K3, PPP2CB, PTP4A1, THAP4, OLA1,
DNTTIP1, USP36, ERRFI1, WAC, PYGB, FTH1, NCOA3, COQ10B, EIF2B4, MEAK7, ASNS, H1-0, SLC38A2, RRM2, SIK3, DDIT3, KLF4, S100A14, FLNB, TGFA, STK39, TAX1BP1, LRRC8A, PARD3, RNF138,
UBE2C, MMS19, PLAUR, DNAJB4, TSC22D1, CACUL1, KRTAP2-3, DDX49, SLC43A2, OTUD4, UBR2, RHOB, MKRN1, LDLRAD3, RMND5A, STAT3, SH3BGRL3, NSUN5, HAPSTR1, RAB10, GPBP1, POLR2A, PALM2AKAP2, MARS1, AKAP12,
DNAJB1, LETM1, ALKBH8, FBXO31, BBC3, SH3KBP1, CDC25B, EEF2, DPF2, VAPA, GRB10, SMG1, DHRS2, TSPAN5, CDC34, TERF2IP, ZYX, AMMECR1L, EPHA2, DDIT4, PPIAP22, KARS1, RPL12, SDC4, RPL32,
SOX9, RAB5A, JMY, KPNB1, CHD1, CD55, AHCTF1, MED13L, RAB3GAP1, PVR, EIF3F, AP1M1, ATP6V0B, BFAR, KRT19, ACOT7, IER2, DGKD, LIMA1, WASF2, CAMSAP1, UAP1, WIZ, HSF1, YRDC,
C19orf33, NRP1, DSP, IER3, EFTUD2, IMPDH1, MOSPD1, BUD31, JUN, HSPA1B, EIF1, SERINC2, RHOA, IGF2BP2, SPRY4, EIF4A1, TRIB3, SLC25A19, FGD6, UTP6, RRP12, NRBP1, RNF125, MTRNR2L8, RPL4,
SARS1, TRIM8, ZNF473, MMADHC, SBDS, BACH1, BMI1, MAK16, NIPBL, GAS6, MT-ND1, MDM2, MYL6, PFDN2, RPS5, OCLN, RIOK1, HSP90AB1, BRD4, DUSP5, DMTF1, MYO10, PRMT5, AEN, TJP1,
KRT7, PABPC1, FHL2, DFFA, GJB3, S100A11, ARG2, ABL1, SERPINE1, RPL14, FGF19, ABL2, BMS1, S100A10, CCNK, CAPZA1, TMBIM6, HLA-A, NUP88, MTRNR2L12, EIF5, TNFRSF10A, TNFRSF10B, MT-CO3, RHOC,
CCAR1, ZNF778, FBXO45, EIF3CL, GDI1, PPP2R1B, AGO2, KLF6, PLP2, EEF1G, ARHGEF2, TRIB1, DIP2B, S100A16, AHNAK2, APOBEC3B, PLEC, ACP1, RHOF, PTK2, TET3, TCP1, FLNC, CTNNAL1, JUNB,
MRPL47, MT-ND4, SSH1, MTRNR2L1, SEPHS2, ZNF518B, ZBTB10, GART, MAST2, TBL1XR1, SEMA7A, ERBIN, EMP1, DDX27, AGAP1, TOMM40, AKAP13, GTF3C3, COPS2, USP1, KLF5, GPRC5A, MORF4L1, SEC14L1, RPL28,
CSNK1A1, IPO5, GLUD1, PHLDA2, ACTB, RREB1, RBM38, TASOR2, BTG3, MAP3K14, RPS27L, PMAIP1, NFIL3, PLIN3, EGR1, PLK3, MACF1, PPP4R3A, DPP9, DUSP4, CEBPB, FXR1, MAP1LC3B, GAL, RPL10,
STK40, INPP5K, KAT7, BRD2, FUT8, EXOSC5, MDN1, ELK3, KPNA4, SMOX, UBB, SACS, NBL1, WDR26, RPL11, RNF38, CDK6, PNRC2, RAD23B, TACC2, SLC29A1, MEAF6, COTL1, KMT5B, NUP205,
FTL, FOXO3, MYO5A, TNFRSF10D, SUGT1, IRS2, EREG, MALT1, HSPA5, GMPS, MCL1, PPM1D, PPP2R2A, USP15, NOP14, SERTAD2, GDF15, PPP4R1, CAPG, TUBB2A, IER5, SMARCD1, SNX6, NIFK, JUND,
MTRNR2L6, TRAF4, HIP1R, LRPPRC, DICER1, VCAN, ELOVL1, MT-ATP6, PIP4K2A, MICB, TFRC, JMJD1C, ACTG1, ANKRD33B, BCAR3, DNAJB6, CAP1, LRRFIP1, AUP1, XRN2, WNK1, TLNRD1, AREG, MKNK2, ZNF385A,
MTRNR2L4, PINK1, HMGA1, EZH2, EPPK1, JMJD6, PLK2, MAP4K4, MTND2P28, CCT5, JOSD1, RGS10, SNW1, KLF10, TIMM50, PPAT, FOSL1, F2RL1, MTRNR2L10, IFRD1, AGFG1, ARRDC4, GRB7, DLGAP4, AQP3,
CHP1, STRAP, SLC20A1, POLR3D, EHD4, DKK1, GNL2, NR2F2, AHNAK, PABPC4, ZFP36L1, USP53, KLF13, LAMB3, HSPA9, USP7, MEF2D, AC010970, HBP1, POLR1E, RESF1, FLII, TLE3, PROSER2, AKAP8L,
FEM1A, TXNRD1, C19orf48P, STAG2, ITPRIP, NR1D1, GCC1, UPP1, IRS1, CMSS1, RNF19B, EIF3C, BAIAP2L1, TNPO1, CARS1, SESN2, TOB2, CPA4, SLC2A3, MYO5B, ANKRD11, RNPS1, SF3A2

Down-regulated or lower (496):
PFKL, H2AZ1, ANXA6, PSMA1, CAPRIN1, CS, MPP7, YWHAE, SPCS3, HSBP1, SSRP1, COX7C, RPS14, CTR9, LMNB2, ACSL3, PRC1, NOMO1, ARF3, MYO1C, SLC25A3, PLOD1, CDC27, NDC1, ARHGAP18,
YWHAZ, GTF2I, HSPD1, DDX6, ILF2, H3-3B, ZNF207, TMSB10, RPL22L1, ITPRID2, ANP32E, RRM1, PRDX1, FKBP1A, HNRNPR, MOB1A, PYCR1, STMN1, MLEC, FSCN1, GPI, HSPA8, PRKAR1A, FEN1, CCT4,
KHSRP, GRSF1, SMARCE1, MTAP, YWHAQ, OSBPL8, EIF5A, RPL41, PCBP2, EIF3I, SRSF3, TPM3, PCDH7, PAK2, STT3B, TM9SF2, PRDX6, RPL29, SRRM2, LGALS3BP, FLNA, RHOBTB3, MBNL1, BTF3, HNRNPD,
TRIOBP, RACGAP1, SRSF1, TAF15, PARK7, ACLY, EEF1A2, VCP, TOMM20, IMPDH2, PFN1, UBTF, HSPE1, ESRP1, HSPH1, NSD2, TUBB4B, TFDP1, RPL24, SLC44A1, SOX4, SHC1, PPP2R5E, HMGB1, CANX,
AK4, CPNE1, GAPDH, PDIA4, TMED2, MT-CYB, RPS17, NUDT21, RPL30, ADAM15, ANTXR1, TPGS2, GNB1, PFN2, SLC2A1, ATP5MC3, ANXA1, PRKDC, RPL13, CALR, RPS11, PTMS, RPN2, C1QBP, AP2M1,
HUWE1, TLN1, S100A6, TMEM123, GCN1, AHCY, NIBAN2, PSMD2, SFPQ, RPS16, NOMO2, ANLN, HMGB2, EIF4G1, DHX15, ALDOA, HMGN2, LGALS1, ABLIM1, CCNB1, BLTP2, VARS1, PHB1, SLC38A1, PDIA6,
HMGCS1, PTDSS1, CYCS, APEH, RPS23, RPS3, ITGB1, PTP4A2, NME1-NME2, DIAPH1, PRDX5, CALM1, MTPN, MAL2, SYNCRIP, NPM1, DCAF7, LDHA, PGD, LSM4, SMURF2, PPIB, SCD, CKAP5, HMGCR,
NPLOC4, CSDE1, CCNA2, SREBF2, GOT2, HNRNPL, PTPN11, LDHB, CNOT9, GTF3C4, HSP90B1, RBMX, FDPS, UBP1, IDH1, KDM3B, CBX6, ALDH1A3, TWF1, USP22, STARD7, PLXNB2, RPS18, UBA1, SMC1A,
ST14, PRRC2A, HNRNPF, NONO, NIPSNAP1, FASN, TUBA1C, RBBP4, IARS1, NAP1L1, SEC61A1, RPS6, INTS1, PTPN12, ACSL4, CDK4, YAP1, TRIP12, MT-ND6, PSMA4, SRPK1, IGFBP2, TUBB, ATP5F1B, HNRNPA0,
DDR1, DDX5, PTMAP5, HNRNPK, DNMT1, PCNA, PRPF8, CAV1, FOXM1, STT3A, DAZAP2, RCN1, B2M, SUMO2, NUCLEOLIN, PTGES3, PTPRF, HNRNPA3, PTTG1IP, EWSR1, OSTC, DDOST, TBCD, CYB5B, RCN2,
RPL27, MET, RPS24, MCM3, EZR, FDFT1, CTNND1, H3-3A, GSTP1, HNRNPM, CAPN1, HMGN1, PSAP, PHLDB2, HSP90AA1, DYNLL2, CAPN2, IPO9, MSN, CMTM4, ANXA3, KPNA2, OAZ1, ARHGDIA, EIF3A,
PTMA, YWHAG, HNRNPA2B1, PRKACB, APEX1, PRDX3, EIF2S3, GSR, SCRIB, RPL10A, PPP1CB, DHCR24, SNRNP200, RPS8, PAICS, MYL12B, UBE2K, GPX4, TRAM1, CALU, APLP2, CD44, IFITM3, SNRPD2, PDP1,
RPL8, MALL, RPL27A, MRFAP1, ACTN4, ADAR, DYNC1H1, ALCAM, USP5, MT-CO1, MGAT4B, RPS7, ARHGEF12, TUBA1B, PHB2, CALM3, PGAM1, ST13, SPTBN1, RBM12, ITM2C, C6orf62, RPS25, SLC25A23, NQO1,
FAM3C, EIF4G2, TCEA1, MDH2, SERBP1, SRSF6, CCT3, APP, LMNA, SEC23IP, SSR1, UBR4, G3BP1, RPL23, PA2G4, COL18A1, AZIN1, PPIA, NUP210, ARF6, EHF, BZW2, UHMK1, PKM, G3BP2,
CAND1, SMARCD2, KHDRBS1, HLA-C, RPL3, MT-CO2, LBR, YWHAB, EIF4H, SLC25A5, CDC6, RPS2, SON, MCM6, PRDX2, HSPA4, RPLP0, IARS2, FAT1, TMPO, RPL18A, MTDH, CNN3, TMED10, RPS3A,
TPI1, EI24, ANXA2, CENPF, SEC23A, DHCR7, LTAP1, RPL15, CBX3, HNRNPC, PCBP1, CPNE3, VDAC1, PSMD1, SCARB1, KIF1C, RAN, PDIA3, RPL17, CUL4B, FKBP8, RPS27A, GPX1, MCM4, PLS3,
SLC25A39, MAP4, XRCC5, HMGB3, P4HB, PRPF19, TRAP1, SUPT16H, ARL6IP1, ANP32A, BIRC5, ATN1, RAD21, DAG1, OGFRL1, MT-ND5, TRIM28, AP2B1, CDK2AP1, SNRPG, GANAB, CCNG1, PCNP, ICMT, ATP5F1A,
ATP5PB, SQLE, TK1, EIF4A2, DHX9, NUCKS1, PSIP1, CYP51A1, RPL19, AKT1, SLC16A3, SURF4, SSR3, ASPH, RPL13A, PEBP1, TKT, HDGF, ATP1A1, MDH1, SET, RPL7A, KRT18, EIF2AK1, SRSF2,
BZW1, NCAPD2, SRP9, PUM2, THRAP3, MATR3, TLE5, ABHD10, CHD4, CBX1, DCBLD2, DHFR, KRT8, CHPF, SHMT2, TSPAN3, SELENON, RPL22, CFL1, ACTR2, PPP3CA, PEG10, MIF, RPS20, KITLG,
HP1BP3, DBN1, GOLM2, LASP1, ENO1, ADAM9, SPINT2, SORD, SAPCD2, ARHGAP29, PGK1, ADGRF1, XRCC6, LANCL1, TPX2, HINT1, QSOX1, EIF4B, CYP24A1, CCND1, USO1

Study: GSE56788
